# Rutin (trihydrate)_NCI-H2030

Organism: Homo sapiens
Source: Harmonizome dataset Tahoe Therapeutics Tahoe 100M Perturbation Atlas
Set type: drug perturbation
Association: gene-drug perturbation associations by differential expression of gene following drug perturbation
Measurement: gene expression by RNA-seq

Rutin (trihydrate) perturbation in NCI-H2030 cell line (Tahoe Therapeutics)

Increased expression (100):
HSP90AA1 PABPC1 WDR43 HNRNPA1 CRIM1 HNRNPA2B1 TPM3 ERRFI1 RBM39 CENPF HSP90AB1 MCL1 CITED2 SEMA3C HNRNPU SPTBN1 RPL7 HMGA1 RNF145 RAD51B RPL19 EIF3H CABIN1 FAM168A PPP1R15A
AKAP12 MYH9 TRA2A TES EGLN1 PDLIM5 DYNC1H1 DDAH1 RSRC2 MACF1 ANXA1 TRIO YBX1 NUP58 CCNL1 RPL3 PTK2 USP3 SND1 EEF1A1 KMT2C RPS7 BCLAF1 BAG6 CSDE1
GNAI1 PALS1 FXR1 ADAR SPAG5 WWOX HYOU1 SPAG9 AHR EPB41L2 SREK1 NUMA1 HELZ HSPD1 CRY1 KMT2E DDB1 PCBP2 HDGF EEF1G CTNNBL1 NEDD4L PNN ADGRG6 GNG12
LPP DHX15 NUP153 ADAM9 YWHAZ ENAH BTAF1 APLP2 KIF5B HNRNPR EPRS1 DCAF5 MBNL1 PRR16 PAWR MLEC MIDEAS ZNF292 GLS2 ANLN PRKCE UAP1 MRTFA SPOPL PSMD14

Decreased expression (100):
- MT2A (metallothionein 2A)
- GAPDH (glyceraldehyde-3-phosphate dehydrogenase)
- TMSB10 (thymosin beta 10)
- TM4SF1 (transmembrane 4 L six family member 1)
- IER3 (immediate early response 3)
- FTL (ferritin light chain)
- RPS27A (ribosomal protein S27a)
- PITPNC1 (phosphatidylinositol transfer protein cytoplasmic 1)
- ACTG1 (actin gamma 1)
- PTMA (prothymosin alpha)
- ERO1A (endoplasmic reticulum oxidoreductase 1 alpha)
- RPL23 (ribosomal protein L23)
- UBC (ubiquitin C)
- VIM (vimentin)
- S100A6 (S100 calcium binding protein A6)
- AHNAK (AHNAK nucleoprotein)
- GRAMD1B (GRAM domain containing 1B)
- IGF2 (insulin like growth factor 2)
- THSD4 (thrombospondin type 1 domain containing 4)
- OSMR (oncostatin M receptor)
- CFLAR (CASP8 and FADD like apoptosis regulator)
- TPT1 (tumor protein, translationally-controlled 1)
- SVIL (supervillin)
- COXFA4L3 (cytochrome c oxidase associated subunit FA4L3)
- HLA-B (major histocompatibility complex, class I, B)
- FGB (fibrinogen beta chain)
- CYP1B1 (cytochrome P450 family 1 subfamily B member 1)
- RPS29 (ribosomal protein S29)
- IGFBP3 (insulin like growth factor binding protein 3)
- TFPI (tissue factor pathway inhibitor)
- POTEF (POTE ankyrin domain family member F)
- FAM107B (family with sequence similarity 107 member B)
- RPL8 (ribosomal protein L8)
- MAP3K20 (mitogen-activated protein kinase kinase kinase 20)
- S100A10 (S100 calcium binding protein A10)
- CAVIN1 (caveolae associated protein 1)
- RPS8 (ribosomal protein S8)
- RPL31 (ribosomal protein L31)
- EGFR (epidermal growth factor receptor)
- RPS6 (ribosomal protein S6)
- PYGL (glycogen phosphorylase L)
- ROBO2 (roundabout guidance receptor 2)
- LOC102724023 (glutamine amidotransferase class 1 domain containing 3B)
- RPS21 (ribosomal protein S21)
- NUMB (NUMB endocytic adaptor protein)
- EIF1 (eukaryotic translation initiation factor 1)
- BASP1 (brain abundant membrane attached signal protein 1)
- ASPH (aspartate beta-hydroxylase)
- RPLP1 (ribosomal protein lateral stalk subunit P1)
- SAMD4A (sterile alpha motif domain containing 4A)
- CAP1 (cyclase associated actin cytoskeleton regulatory protein 1)
- RPS19 (ribosomal protein S19)
- MT1X (metallothionein 1X)
- CD99 (CD99 molecule (Xg blood group))
- JMJD1C (jumonji domain containing 1C)
- ZMYND8 (zinc finger MYND-type containing 8)
- NTN4 (netrin 4)
- AP2B1 (adaptor related protein complex 2 subunit beta 1)
- VPS13B (vacuolar protein sorting 13 homolog B)
- HSP90B1 (heat shock protein 90 beta family member 1)
- ENO1 (enolase 1)
- ARHGAP26 (Rho GTPase activating protein 26)
- RPS15 (ribosomal protein S15)
- EEF2 (eukaryotic translation elongation factor 2)
- IL6 (interleukin 6)
- PHLDB2 (pleckstrin homology like domain family B member 2)
- ZFHX3 (zinc finger homeobox 3)
- RPL36 (ribosomal protein L36)
- NAV3 (neuron navigator 3)
- FUS (FUS DNA/RNA binding protein)
- ZBTB20 (zinc finger and BTB domain containing 20)
- GNAS (GNAS complex locus)
- EIF4G3 (eukaryotic translation initiation factor 4 gamma 3)
- GLG1 (golgi glycoprotein 1)
- CFDP1 (chromatin remodeling protein CFDP1)
- SRGN (serglycin)
- CDK12 (cyclin dependent kinase 12)
- RPL28 (ribosomal protein L28)
- CXCL8 (C-X-C motif chemokine ligand 8)
- RPL35A (ribosomal protein L35a)
- HLA-E (major histocompatibility complex, class I, E)
- ARL6IP1 (ARL6 interacting reticulophagy regulator 1)
- CALU (calumenin)
- S100A11 (S100 calcium binding protein A11)
- ARPC2 (actin related protein 2/3 complex subunit 2)
- BICC1 (BicC family RNA binding protein 1)
- ACTR2 (actin related protein 2)
- S100A9 (S100 calcium binding protein A9)
- RPL34 (ribosomal protein L34)
- EIF4A2 (eukaryotic translation initiation factor 4A2)
- IGFBP4 (insulin like growth factor binding protein 4)
- TBCA (tubulin folding cofactor A)
- RPS3 (ribosomal protein S3)
- XRCC5 (X-ray repair cross complementing 5)
- RBM25 (RNA binding motif protein 25)
- RPL36AL (ribosomal protein L36a like)
- DDX17 (DEAD-box helicase 17)
- SERPINE2 (serpin family E member 2)
- TPM4 (tropomyosin 4)
- KYNU (kynureninase)
